Organism: Homo sapiens
Source: Enrichr library Sciplex Drug Perturbation Signatures 2025
Set type: genes differentially expressed after treatment with a drug or compound
Resource: https://jaspar.elixir.no/

Up-regulated or higher (499):
ABCC2, ABHD12, ABTB3, ACLY, ACTN4, ACVR1, ADAM23, AFG2A, AFG3L2, AGPAT5, AHCYL2, AHNAK2, AK1, AKR1B1, AKR1B10, AKR1C1, AKR1C2, AKR1C3, ALDH1A1, ALDH3A1, ANKLE2, ANKRD13D, ANKRD52, ANXA1, ANXA2,
AP2A2, APLP2, APP, ARCN1, AREG, ARHGAP32, ARHGAP35, ARHGAP5, ARID2, ARIH1, ARL6IP5, ARL8A, ARPC5, ARRB1, ASAP2, ASCC1, ASCC2, ASPH, ATAD1, ATAD2, ATE1, ATL3, ATP2B1, ATRN, ATRX,
BAZ2B, BCAS1, BCL6, BFAR, BICD1, BLTP1, BPTF, BRCA1, BRD3, BRI3BP, C2CD3, CACNA2D1, CADM2, CALD1, CALM2, CATSPERB, CC2D1A, CCDC137, CCDC88A, CCNB1IP1, CCND1, CCT3, CCT6A, CD55, CDC25B,
CDC27, CDC42BPB, CDC50A, CDK13, CEACAM6, CENPF, CENPP, CEP126, CEP290, CEP350, CEP83, CGGBP1, CHD3, CHD6, CHLSN, CHML, CIAO1, CIP2A, CLPTM1, CLPTM1L, CMTM6, CNDP2, CNOT10, COMT, COPE,
COQ8B, CPLX2, CPSF2, CTNNA1, CTNNB1, CTNND1, CXCL5, CXXC5, CYB5B, CYP24A1, DAG1, DCAF6, DCBLD2, DGLUCY, DHRS7B, DHX57, DIAPH1, DLG1, DMWD, DNAJA1, DNAJC9, DNPEP, DOCK1, DOCK10, DOP1A,
DPF2, DPYSL2, DST, DTL, DUT, EBF1, ECT2, EDF1, EEF1A1, EGLN1, EIF4B, ELF3, ELOVL2, ENO1, ENTPD4, EPAS1, EPHX1, ERC1, ERC2, ERRFI1, ESCO1, EYA4, F2RL1, FAM120C, FAM135A,
FGFR1, FLNA, FLOT2, FN1, FRA10AC1, FRMD3, FRYL, G6PC3, GALK2, GALNT10, GANAB, GAPDH, GCLC, GCNT2, GDI2, GIT2, GLG1, GMNN, GMPS, GNAS, GOLM1, GOLPH3, GPR135, GPRC5A, GPX2,
GRAMD1B, GSTCD, GTF3C2, GULP1, H2AZ2, HACD3, HECTD4, HELLS, HIF1A, HMGN3, HMMR, HNRNPA2B1, HNRNPU, HNRNPUL1, HOOK3, HSD17B12, HSP90B1, HSPH1, HUWE1, IARS1, IGFBP4, IKBIP, IKBKB, INPP5B, IQSEC2,
IRAK1, ITGB5, ITSN1, JPT1, JUP, KCTD3, KIAA0232, KIAA1958, KIF11, KIF18B, KIF20B, KIF21A, KLHDC10, KLHL42, KLHL5, KMT2E, KNTC1, KPNB1, KRR1, KRT18, KRT8, KRT81, LASP1, LDHA, LEPROT,
LHFPL2, LIMCH1, LIN52, LMO7, LNPK, LPP, LRIG3, LRRK2, MAN1B1, MAP2K1, MAP7, MARCHF6, MCM8, MECP2, MED13, MFSD6, MGME1, MGST1, MISP, MLKL, MOK, MOSMO, MOSPD2, MPDU1, MRPS27,
MSRB3, MTHFD1, MTREX, MYEOV, MYL6, MYO10, MYO19, MYO9B, NACC2, NAMPT, NAPEPLD, NBPF15, NCAPG, NCKAP1, NCOA3, NCOA7, NDUFA12, NEIL3, NEK1, NFE2L2, NFYC, NIN, NIPBL, NKTR, NMT1,
NOP2, NOVA1, NPAS2, NQO1, NR4A1, NRCAM, NRG4, NRIP1, NSMCE2, NSRP1, NT5C2, NUP107, NUP133, NUP153, NUP160, NUP35, NUP98, NUTF2, OLA1, OSBPL8, OSBPL9, OSMR, OST4, P3H2, P4HB,
PAFAH1B2, PARP1, PBRM1, PBX3, PDE8A, PDIA6, PEAK1, PFN1, PGRMC2, PHF6, PHTF2, PI4KA, PICALM, PIGL, PKM, PLCB4, PLEKHA6, PLPP1, PLS3, POC1B, POLD3, POLR2L, PPP1R12A, PPP2R1A, PPP3CA,
PPP6R1, PRDX3, PRKCSH, PRKDC, PRMT7, PROC, PRPF40A, PRRC2C, PSMA1, PSMB5, PSMD1, PSMD8, PSMF1, PTAR1, PTBP3, PTDSS1, PTDSS2, PTGR1, PTMS, PTP4A2, PTPRJ, PTPRK, R3HDM2, RAB10, RAB3GAP2,
RAD18, RAD51B, RAI14, RALGAPB, RANBP10, RAP1GAP, RASEF, RBFOX2, RBM10, RBM15, RBM33, RECQL, RFFL, RFX2, RFX3, RIC8B, RNASE3, RNGTT, RPL15, RPL39, RPLP2, RPS14, RPS21, RRP7A, RTN3,
S100A10, S100A4, SACS, SAMD1, SCAMP1, SCARA5, SCD, SCRIB, SDC1, SEL1L, SELENOI, SELENOS, SENP1, SERPINA2, SET, SF1, SFPQ, SFSWAP, SFXN5, SH3RF2, SIK3, SIPA1L3, SKA2, SLC12A2, SLC16A1,
SLC1A5, SLC25A15, SLC2A13, SLC2A6, SLC4A2, SLC7A5, SLC7A7, SLC9A1, SLF2, SMC4, SNRNP40, SNRNP70, SNX6, SON, SOX4, SOX9, SPATS2, SPTBN1, SRC, SRRM1, SRSF3, SSH2, STAT1, STRN, SUZ12,
SYNJ2, SYT1, SYTL2, TACC1, TACC2, TADA1, TANC1, TAOK3, TASOR2, TBL1XR1, TCF7L2, TCOF1, TEAD2, TFCP2, TGOLN2, THRAP3, TIMD4, TIMM50, TM4SF20, TMCO1, TMED3, TMED8, TMX4, TNFRSF1A, TNPO1,
TOR1AIP2, TP53, TPD52L1, TPM4, TPR, TPT1, TRIM37, TTC3, TTL, TUBA1B, TUBD1, TUBGCP2, TUFM, UBE2D3, UBE2N, UBE2O, UBE2Q2, UBL4A, UBN1, UBR5, UBTF, UGDH, ULK4, UNKL, USP25,
USP8, UVRAG, VCPIP1, VMP1, VPS29, WDR33, WDR45B, WEE1, WNK1, WWTR1, XPO1, XRRA1, YIF1B, YWHAB, YWHAZ, ZBTB11, ZBTB38, ZFAND5, ZFHX3, ZFYVE9, ZMYND11, ZMYND8, ZNF124, ZNF680

Down-regulated or lower (500):
ABCC3, ABCC4, ABHD2, ABTB2, ACBD3, ACSL3, ACTN1, ACYP2, ADAM10, ADGRA3, ADGRG6, AFF4, AGAP1, AGFG1, AGO2, AGO3, AGPAT3, AGR2, AGTPBP1, AHI1, AHNAK, AKAP12, AMFR, ANAPC5, ANK3,
ANKIB1, ANKRD18A, ANKRD44, ANO6, ANP32B, ANXA4, AOPEP, AP3B1, APTX, ARFIP1, ARHGAP12, ARHGAP26, ARHGAP9, ARHGEF28, ARID4A, ARID4B, ARL8B, ASAP1, ASH1L, ATG7, ATIC, ATP6V0A1, ATP9A, ATXN1, ATXN10,
ATXN2, ATXN3, AVL9, BCAR3, BCAS3, BICC1, BIRC6, BMPR1A, BRAF, BSG, BTBD7, BTBD9, CA12, CABIN1, CACNA1D, CACUL1, CAMK1D, CAMK2N1, CAPN2, CAPRIN2, CAPZA2, CBX5, CCDC57, CCDC91, CCNYL1,
CCSER2, CD44, CD46, CDC25C, CDC42SE2, CDK17, CEMIP, CERS6, CHD7, CHD9, CHMP4B, CKAP5, CLCN3, CLIP1, CNIH1, CNKSR3, CNNM2, CNTNAP3B, COL5A2, COX5A, CP, CPNE8, CREBBP, CRK, CRTAP,
CSDE1, CSE1L, CSGALNACT1, CSTPP1, CUL1, CUL5, CUX1, DAPK1, DCAF1, DCAF7, DCP1A, DDAH1, DENND1A, DGKD, DGUOK, DHRS3, DIAPH2, DIP2A, DIS3L2, DLGAP3, DNAAF9, DNAJC5, DNM1, DOCK5, DOCK8,
DPY19L3, DTD1, DYNC1H1, DYRK1A, ECH1, ECI1, EHBP1, EIF2S1, EIF4A1, ELMO1, EML4, ENAH, EPB41L1, EPDR1, EVI5, EXOC6, EXOC6B, EZR, FAF2, FAM107B, FAM171A1, FAM193A, FAM219A, FAM222B, FANCC,
FAR1, FARP2, FBXL17, FBXL2, FBXO11, FBXO16, FBXW11, FGA, FGB, FGD4, FGD6, FHIT, FILIP1, FMNL2, FNBP4, FNDC3B, FOCAD, FOXP1, FUBP3, FUT8, GABRB3, GAREM1, GARNL3, GATAD2A, GBE1,
GDNF, GFPT1, GLIS3, GMDS, GNAQ, GNPDA1, GPCPD1, GRAMD1A, GRIN2D, GTF2I, HBP1, HDAC8, HDLBP, HEATR5B, HERC1, HJURP, HM13, HNRNPR, HOMER2, HP1BP3, HSD17B11, HSP90AA1, IFT43, IGF1R, ILRUN,
IMMP2L, INO80, IQGAP2, ITGA3, ITGB1, JMJD1C, KANK2, KANSL1, KCMF1, KIFC3, KMT2A, KPNA4, KSR1, KYNU, LAMB1, LARGE1, LARP1, LARS1, LGR4, LIMS1, LLGL2, LPCAT3, LPGAT1, LRMDA, LRRFIP1,
LRRFIP2, LSM14A, LTBP1, MACF1, MACROD2, MAML3, MAN1A2, MAP1B, MAP3K11, MAP3K14, MAP3K3, MAP4, MAPK14, MAST4, MBOAT7, MBTPS2, MCCC2, MED13L, METTL16, MGLL, MICAL3, MLPH, MOGS, MPZL1, MRRF,
MSH2, MSI2, MTA3, MUC5AC, MUC5B, MYBBP1A, MYLK, MYO18A, MYO1B, MYO1D, MYO1E, N4BP2L2, NASP, NBEA, NCEH1, NCOR1, NDUFAF6, NDUFS1, NEB, NEDD4, NFAT5, NINL, NOM1, NOP53, NR3C1,
NRF1, NRG1, NRP1, OPA3, P4HA1, PAPPA, PAPSS2, PARD3B, PCNX2, PDE10A, PDE4D, PDIA3, PDIA4, PDS5A, PGM2L1, PHC3, PHF12, PHLPP1, PIKFYVE, PIR, PKN1, PKP4, PLCH1, PNISR, PNKD,
POM121C, PON2, PPIA, PPIB, PPP1R12B, PRAG1, PRG2, PRKCA, PROCR, PRRC2B, PSD3, PSMD5, PTBP2, PTGES2, PTPN1, R3HDM1, RAB1A, RAB28, RAB2A, RAB6A, RABEP1, RABGAP1L, RACK1, RALGAPA1, RALY,
RARRES1, RASA2, RBBP6, RBM39, RBM6, RBMX, RBPMS, RHOT1, RHPN2, RNASE1, RNF111, RNF38, RORA, RPAP2, RPL13A, RPL23, RPL23A, RPL27A, RPL32, RPL8, RPS15, RPS16, RPS17, RPS19, RPS20,
RPS27, RPS3, RPS5, RPS6, RPS6KA3, RRAS2, RRBP1, RSL1D1, RSL24D1, RTN4, RUFY1, S100PBP, SACK1H, SBNO1, SCMH1, SEMA3C, SEPTIN6, SEPTIN9, SERINC5, SERPINE1, SETD2, SETD5, SHANK2, SHLD1, SHLD2,
SINHCAF, SLC16A3, SLC16A4, SLC23A1, SLC25A21, SLC2A3, SLC30A5, SLC35B4, SLC41A2, SLC4A4, SLTM, SMAD3, SMAD5, SMARCC1, SMG6, SMIM14, SMURF2, SMYD3, SND1, SNRPD2, SNU13, SNX8, SOS1, SPOPL, SPTAN1,
SQSTM1, SREK1, SRFBP1, SRGAP1, SRPK2, SRRM2, STAG2, STAU2, STK10, STK24, STRN3, STXBP4, STXBP5, STYXL1, SUCLG2, SUMF2, SUPT3H, SUPT6H, SVIL, SYNE2, TANC2, TANGO6, TCF12, TEAD1, TFPI,
TFPI2, THRB, THSD4, THSD7A, TJP1, TLK2, TLN2, TM7SF3, TMBIM6, TMCC1, TMEM131, TMEM164, TMEM181, TMEM245, TMOD3, TMPRSS4, TMTC2, TMX2, TNRC18, TNRC6B, TNS3, TOM1L2, TRA2A, TRAF3, TRIM24,
TRIM66, TRIO, TRPM7, TRPS1, TSEN2, TTC28, TXLNG, TYW1, UBASH3B, UBE3C, UBR2, UBR3, ULK1, URI1, USP3, USP32, USP34, USP36, VAV3, VDAC1, VPS13A, VPS13B, VPS13C, VPS41, VPS53,
VPS54, VPS72, VRK2, VRK3, VSIG10, WNT7B, WWC1, XPO4, XRCC5, YIPF4, YWHAE, YY1, ZBTB20, ZCCHC7, ZER1, ZFAND3, ZFAND6, ZFP36L2, ZFP91, ZMYM2, ZNF407, ZNF644, ZRANB3, ZSWIM6, ZZZ3

Gene set: A549 OFLOXACIN 10NM 24H
